Compound: eticlopride
Species: Homo sapiens
Database: DSigDB
Evidence: expression signature from Connectivity Map microarrays

Down in HL60 cells (1):
CALR

Up in MCF7 cells (3):
- ATF3 (activating transcription factor 3)
- IFIT1 (interferon induced protein with tetratricopeptide repeats 1)
- OASL (2'-5'-oligoadenylate synthetase like)

Down in PC3 cells (1):
TAF15
